HD Grade 2 Markers In Human Cerebellum (HG-U133B) GSE3790
Mus musculus, Enrichr library HDSigDB Mouse 2021

Study: GSE3790
Set type: gene signatures collected for Huntington's disease research
Resource: https://www.hdinhd.org/

Genes (21):
Cirbp, Cplx2, Elavl2, Mrap2, Tmem163, Gabrg1, Rfx4, Lratd2, Mbtps2, Itfg1, Dclk1, Eomes, Snca, Slc16a6, Slc2a13, Erich3, Oprk1, Nap1l5, Lats2, Tmtc4, Svop
